Organism: Homo sapiens
Source: Harmonizome dataset Carcinogenome Chemical Perturbation Carcinogenicity Signatures
Set type: small molecule perturbation
Association: gene-small molecule perturbation associations by differential expression of gene following small molecule perturbation
Measurement: gene expression by L1000 assay

Increased expression (55):
HMOX1, SLC25A14, ADGRE5, ABHD4, CNRIP1, INTS3, AGR2, ANO10, POLD4, PEX11A, C2CD2, TLR4, GPER1, CLNS1A, BLTP2, KDM5A, NES, MTARC1, BIN3, SIRT3, PKN1, FCGRT, DAD1, BMAL1, PSMD13,
PGGHG, ARC, NPY1R, DSTN, SIRT1, TUBA1B, IGBP1, PACSIN3, KIF3C, NAP1L2, MRPL23, RBMX2, RSF1, PLSCR3, GPM6B, FIG4, STK26, TUBA1C, CXXC1, CHRNB1, LYRM9, RPS26, YTHDF2, CAP1, CDX2,
IGFBP6, STX8, MORF4L2, JADE1, PROSER1

Decreased expression (46):
- KIF20A (kinesin family member 20A)
- CCNB2 (cyclin B2)
- DIPK1A (divergent protein kinase domain 1A)
- TARBP1 (tRNA guanosine 2 -O-methyltransferase TARBP1)
- CDKN1B (cyclin dependent kinase inhibitor 1B)
- PRPF4 (pre-mRNA splicing tri-snRNP complex factor PRPF4)
- TENT4A (terminal nucleotidyltransferase 4A)
- RMDN3 (regulator of microtubule dynamics 3)
- NUSAP1 (nucleolar and spindle associated protein 1)
- PDE4B (phosphodiesterase 4B)
- ACY1 (aminoacylase 1)
- PTPN3 (protein tyrosine phosphatase non-receptor type 3)
- IFRD2 (interferon related developmental regulator 2)
- GADD45B (growth arrest and DNA damage inducible beta)
- EIF3J (eukaryotic translation initiation factor 3 subunit J)
- ZBED2 (zinc finger BED-type containing 2)
- APEH (acylaminoacyl-peptide hydrolase)
- FBXO21 (F-box protein 21)
- S100A1 (S100 calcium binding protein A1)
- KRT23 (keratin 23)
- SFMBT1 (Scm like with four mbt domains 1)
- DHX30 (DExH-box helicase 30)
- PWP2 (PWP2 small subunit processome component)
- ACAA1 (acetyl-CoA acyltransferase 1)
- TBC1D8 (TBC1 domain family member 8)
- EMC7 (ER membrane protein complex subunit 7)
- EPYC (epiphycan)
- IGLL1 (immunoglobulin lambda like polypeptide 1)
- SLAMF8 (SLAM family member 8)
- FZD10 (frizzled class receptor 10)
- TMPRSS3 (transmembrane serine protease 3)
- KAT2A (lysine acetyltransferase 2A)
- DES (desmin)
- ALG3 (ALG3 alpha-1,3- mannosyltransferase)
- TOR1B (torsin family 1 member B)
- TPRA1 (transmembrane protein adipocyte associated 1)
- PDCD6 (programmed cell death 6)
- AFG2B (AAA ATPase AFG2B)
- SRD5A2 (steroid 5 alpha-reductase 2)
- RTF1 (RTF1 homolog, Paf1/RNA polymerase II complex component)
- GJB1 (gap junction protein beta 1)
- CNKSR1 (connector enhancer of kinase suppressor of Ras 1)
- RNF123 (ring finger protein 123)
- DUSP14 (dual specificity phosphatase 14)
- NMU (neuromedin U)
- PLP2 (proteolipid protein 2)

Set: CRCGN015_MCF10A.TP53.M_24H:K06
dimethoxane 10.98 um perturbation at 24 h in MCF10A.TP53.M (Carcinogenome)
